Organism: Homo sapiens
Source: Harmonizome dataset LINCS L1000 CMAP Chemical Perturbation Consensus Signatures
Set type: small molecule perturbation
Association: gene-small molecule associations by differential expression of gene following small molecule perturbation
Measurement: gene expression by L1000 assay

Increased expression (1):
STEAP1B

Decreased expression (2):
GAPDH, RBKS

Gene list: BRD-K95564984
